Set: Rimonabant (Hydrochloride)_C-33 A
Species: Homo sapiens
Database: Harmonizome dataset Tahoe Therapeutics Tahoe 100M Perturbation Atlas
Description: Rimonabant (Hydrochloride) perturbation in C-33 A cell line (Tahoe Therapeutics)
Set type: drug perturbation
Association: gene-drug perturbation associations by differential expression of gene following drug perturbation
Measurement: gene expression by RNA-seq

Increased expression (100):
ZNF608, ADGRG6, OGA, UBR5, RBPJ, GBE1, ZNF292, P4HA1, KDM3A, EGLN1, DNAJC1, NGLY1, DST, HNRNPA1, RAP1B, ATRN, EFNA5, YEATS2, RERE, SYNCRIP, NFIA, ANKRD36, TPD52, FAM162A, NR2F1,
MXI1, STAT1, RTN4, HNRNPU, SEMA3D, ARID2, FNBP1L, COL5A2, RPL4, WDR45B, PIAS2, USP9X, MAP3K14, PGK1, TOP2B, PDK3, GJA1, KDM6A, EIF3A, SREK1, BRWD3, SOX4, BTAF1, SLF1, ALDH7A1,
ZMYM2, RLF, DNAJC5, SOX5, ZFAND3, CSDE1, SMYD3, PRKRIP1, NAP1L1, EIF2AK2, LUC7L3, ARL6IP1, ARB2A, PUM2, SRSF4, XPO1, RNMT, SPRED1, DYRK1A, SRPK2, KMT2C, DIDO1, MED13L, ANP32A, FOXO3,
QKI, PTTG1IP, TLK1, ELF2, SETD5, KIAA1958, ARHGEF12, DDX5, APP, TET2, KDM1A, WSB1, JMJD1C, TM9SF3, NUP58, HNRNPR, MIMS1, PFKFB3, MAP4K5, PDE4D, TMEM41B, HMGB2, CHSY1, TPM3, ZNF638

Decreased expression (100):
- SLIT2 (slit guidance ligand 2)
- GAPDH (glyceraldehyde-3-phosphate dehydrogenase)
- HSP90AA1 (heat shock protein 90 alpha family class A member 1)
- TENM3 (teneurin transmembrane protein 3)
- CTNNA3 (catenin alpha 3)
- IMMP2L (inner mitochondrial membrane peptidase subunit 2)
- CTNNA2 (catenin alpha 2)
- HMGA1 (high mobility group AT-hook 1)
- EIF4G3 (eukaryotic translation initiation factor 4 gamma 3)
- ARHGAP32 (Rho GTPase activating protein 32)
- HSPD1 (heat shock protein family D (Hsp60) member 1)
- SCD (stearoyl-CoA desaturase)
- TMSB10 (thymosin beta 10)
- BACH2 (BACH transcriptional regulator 2)
- NEBL (nebulette)
- RCC1 (regulator of chromosome condensation 1)
- HSP90B1 (heat shock protein 90 beta family member 1)
- UBAP2 (ubiquitin associated protein 2)
- LRPPRC (leucine rich pentatricopeptide repeat containing)
- CDH18 (cadherin 18)
- INTS6 (integrator complex subunit 6)
- IARS1 (isoleucyl-tRNA synthetase 1)
- MTHFD1L (methylenetetrahydrofolate dehydrogenase (NADP+ dependent) 1 like)
- RPL35A (ribosomal protein L35a)
- ZCCHC7 (zinc finger CCHC-type containing 7)
- PFN1 (profilin 1)
- WLS (Wnt ligand secretion mediator)
- LOC112694756 (uncharaterized LOC112694756)
- EEF2 (eukaryotic translation elongation factor 2)
- PDIA3 (protein disulfide isomerase family A member 3)
- SLC38A2 (solute carrier family 38 member 2)
- MSH4 (mutS homolog 4)
- EGR1 (early growth response 1)
- SRRM2 (serine/arginine repetitive matrix 2)
- PABPC1 (poly(A) binding protein cytoplasmic 1)
- MCTP1 (multiple C2 and transmembrane domain containing 1)
- TRIO (trio Rho guanine nucleotide exchange factor)
- SHISA5 (shisa family member 5)
- CCSER1 (coiled-coil serine rich protein 1)
- RPS6 (ribosomal protein S6)
- CITED2 (Cbp/p300 interacting transactivator with ED-rich tail 2)
- AEBP2 (AE binding protein 2)
- AGO3 (argonaute RISC catalytic component 3)
- PCNX4 (pecanex 4)
- HSPA5 (heat shock protein family A (Hsp70) member 5)
- EIF2S3 (eukaryotic translation initiation factor 2 subunit gamma)
- VDAC1 (voltage dependent anion channel 1)
- P4HB (prolyl 4-hydroxylase subunit beta)
- SNX14 (sorting nexin 14)
- SRSF3 (serine and arginine rich splicing factor 3)
- CENPF (centromere protein F)
- VCL (vinculin)
- TOM1L2 (target of myb1 like 2 membrane trafficking protein)
- RPLP2 (ribosomal protein lateral stalk subunit P2)
- MAP4 (microtubule associated protein 4)
- RPL31 (ribosomal protein L31)
- PRKDC (protein kinase, DNA-activated, catalytic subunit)
- RPTOR (regulatory associated protein of MTOR complex 1)
- FASN (fatty acid synthase)
- ATF4 (activating transcription factor 4)
- EIF4G2 (eukaryotic translation initiation factor 4 gamma 2)
- CCDC138 (coiled-coil domain containing 138)
- PRICKLE1 (prickle planar cell polarity protein 1)
- ATP5F1B (ATP synthase F1 subunit beta)
- CRK (CRK proto-oncogene, adaptor protein)
- HCFC1 (host cell factor C1)
- CREBBP (CREB binding lysine acetyltransferase)
- RFC3 (replication factor C subunit 3)
- ZMYM4 (zinc finger MYM-type containing 4)
- FTL (ferritin light chain)
- SCFD1 (sec1 family domain containing 1)
- COMMD10 (COMM domain containing 10)
- MYC (MYC proto-oncogene, bHLH transcription factor)
- PKM (pyruvate kinase M1/2)
- RPS20 (ribosomal protein S20)
- ARIH1 (ariadne RBR E3 ubiquitin protein ligase 1)
- VTI1A (vesicle transport through interaction with t-SNAREs 1A)
- LYST (lysosomal trafficking regulator)
- TMEM259 (transmembrane protein 259)
- HUWE1 (HECT, UBA and WWE domain containing E3 ubiquitin protein ligase 1)
- ENO1 (enolase 1)
- RANBP17 (RAN binding protein 17)
- LARP4B (La ribonucleoprotein 4B)
- VIM (vimentin)
- STXBP4 (syntaxin binding protein 4)
- EIF1 (eukaryotic translation initiation factor 1)
- ERBB4 (erb-b2 receptor tyrosine kinase 4)
- DENND1A (DENN domain containing 1A)
- POTEF (POTE ankyrin domain family member F)
- EEF1D (eukaryotic translation elongation factor 1 delta)
- PPDPF (pancreatic progenitor cell differentiation and proliferation factor)
- RPS2 (ribosomal protein S2)
- EPC2 (enhancer of polycomb 2)
- HERC4 (HECT and RLD domain containing E3 ubiquitin protein ligase 4)
- FAT1 (FAT atypical cadherin 1)
- HSPA9 (heat shock protein family A (Hsp70) member 9)
- TRMT11 (tRNA methyltransferase 11)
- ATP9A (ATPase phospholipid transporting 9A)
- MRPS35 (mitochondrial ribosomal protein S35)
- NRG1 (neuregulin 1)
